AQP1
Homo sapiens, Harmonizome dataset LINCS L1000 CMAP CRISPR Knockout Consensus Signatures

aquaporin 1 (Colton blood group). Aquaporins are a family of small integral membrane proteins related to the major intrinsic protein (MIP or AQP0). This gene encodes an aquaporin which functions as a molecular water channel protein. It is a homotetramer with 6 bilayer spanning domains and N-glycosylation sites. The protein physically resembles channel proteins and is abundant in erythrocytes and renal tubes. The gene encoding this aquaporin is a possible candidate for disorders involving imbalance in ocular fluid movement. Several transcript variants encoding different isoforms have been found for this gene. [provided by RefSeq, Jun 2010] (NCBI Entrez Gene Database, 358)

Link: https://ncbi.nlm.nih.gov/gene/358
Set type: gene perturbation
Association: gene-gene associations by differential expression of gene A following perturbation of gene B
Measurement: gene expression by L1000 assay

Increased expression (250):
MEF2C, MYBL1, BGN, CYP4B1, TMSB15A, RFC5, SPINT2, CDCA4, AMIGO2, FRZB, ADGRF5, ADIRF, CCN2, OLFM1, CAV1, SIK1, TBC1D9, NFATC3, SLC38A1, CEBPA, LIMCH1, FBP1, ARMCX2, HHEX, TBX3,
CYP2B6, NDNF, ENC1, TSPAN13, MMP2, SCUBE2, ADCY9, KRT19, VWF, IRS1, ZNF532, LMO3, ELN, ARHGAP29, PBX1, HSPB8, TENT4A, IKZF1, ARG2, ANOS1, CXCL9, CYRIA, EFHD1, IGFBP4, MBOAT7,
INSR, PCDH17, RAMP3, CYP26A1, HK2, CEP55, LPCAT1, AMOTL2, SLC29A1, PDE2A, KCNK3, TTN, EIF4G1, CTSZ, TGM2, RHOBTB3, KANK2, KAZN, CDC7, CYP2A6, C1QB, KIF11, LAMP5, C1QA, CAV2,
KIF18B, NETO2, MAF, ENO3, PBX3, ACTA1, PRELP, PAFAH1B1, RXRA, TNS3, TNS1, NELL2, EZR, CBS, FEN1, RBL2, BMP2, RTN2, FCGR2B, HMGB1, CREB3L2, BPIFA1, CKM, CITED2, TNNT1,
MYL1, DLK1, NDC80, HAUS3, DCAF10, RBM6, FCN3, CELSR2, ACTC1, SFRP1, NEFH, CENPE, FOXM1, VEGFA, NKX3-1, STAB1, FBXO21, COL4A3, NBEA, DUSP3, ID1, SLC6A8, PLD3, RAB8A, ERBB4,
ACD, FXYD6, PDE4D, HACD3, CALCRL, COQ2, NCAPD3, LTBP2, MBNL1, PLXNA1, CDK13, JCHAIN, RGS13, ARNT2, PRKDC, GPX3, IGF1, HNRNPA2B1, OLFML2A, FLT1, HMGB3, SH3BGRL, HGSNAT, PPP1R3C, HELLS,
TYROBP, SLC24A3, LSM5, DLGAP5, ST6GAL1, MYH11, NXN, LDOC1, LDB2, WWC2, IGF2BP3, CHRDL1, CES1, SLCO3A1, GUCY2C, TNNI2, XIC, CCDC92, GLS2, SUSD4, SLCO4A1, A2M, ZBTB38, RBPJ, CD40,
BANK1, BCAT2, CCNF, HNRNPA0, CTNND1, ZNF217, CIT, GABBR2, SFTPD, ADCY1, SPIN1, SEMA6A, DDAH1, ZCCHC2, KIF20A, CHP1, CPE, LYPLA1, ABCG1, RAPGEF5, NFAT5, TGFB1, TMEM45A, EHD3, CTNNAL1,
THBD, HYOU1, FOXN3, PCSK6, TCF4, VIPR1, PGRMC2, ABHD6, RASIP1, CACNA2D2, SUB1, P3H2, MYBPC1, GSN, TSEN2, MED13L, ORC6, DUSP7, KRT17, IRAK1, MICAL2, ESYT1, PRKCI, TCF7L1, PDLIM5,
LMNB2, PSMD5, SDC4, MYL2, NLRP2, TNNC1, HIC2, CISH, EIF4G3, SLC7A8, JADE1, RDX, GOLGA8A, CUX2, PMM2, KRT18, MAPKAPK5, CLSTN2, ZWINT, RB1, CCND2, TOP2A, IFT81, ADO, ENTREP1

Decreased expression (249):
TUBB2A MME LTF S100A7 IFI27 AGT SERPINB2 S100A9 PRR7 ZIC1 PITX3 TUBB2B LCN2 REG3A SCGB2A1 DDX11 ARPP19 UCHL1 SELENOP PI3 TSPAN8 IGFBP2 GPM6B ATF3 HEY1
CA12 ECI2 RUBCNL DSP SPINK1 PSMB8 CEACAM5 MEN1 PERP REG1A BBOX1 SRPX CSTA TM4SF1 CEMIP F12 IFITM3 FCGBP BCL2A1 MVP SLC4A4 LGALS4 GNAS RPS5 HBD
MAL S100B PDZK1IP1 CXCL8 NQO1 ADD3 SST FAM171A1 SPON1 GABRP AKR1B10 PCK1 PHLDA2 POLR2D ROBO1 SLC5A6 SLC7A11 CHI3L1 S100A10 MREG TAC1 ALDH3A1 CLDN10 RPS4Y1 SERPINB1
PSMB9 TYRP1 SAT1 TCN1 CD58 IFI44L GATM TP53I3 COCH ADA CXCL5 KRT6B CFB RCAN1 HSPB1 LGR5 B2M ALDOB CFI SELL HIGD2A RPL36 GMDS CYFIP2 RGS10
ADH5 ISG20 CDKN1A SNCA CCL20 C1QTNF3 ATP6V0E2 POLR1D USP18 DCN PLEKHB1 HSPA2 ANXA11 COX4I1 TNFAIP3 CD59 CEACAM1 CYP1B1 BATF3 PRUNE2 UGT2B28 ADAM28 HLA-B GYPC TIMP4
EMX2 SPRR1B FAM117A DNAJC12 KRT6A SLC15A2 ADAMTS1 KRT5 CNR1 MGAM HCP5 F2RL1 ASRGL1 AOC1 CLTB TFF1 PMP2 MSX1 CXCL14 GDF15 OLFM4 C5AR1 PRKCA ACSL5 RPS14P3
IFIH1 PCSK1N CPVL ABCB1 SLC1A1 EYA2 IFI44 PPA1 IFI35 DHDDS CXCL3 MFAP5 STEAP1 CD52 HSD11B2 PRAME LY6D GCA BAMBI ATP5PD IFI6 S100A14 CCR7 IFITM2 MEOX2
SLC4A1 TNFAIP6 LPIN1 SLC67A1 KCTD12 MIA WASHC4 NEBL NHS LRRC17 ARG1 COG2 DDIT4 OGDHL NSA2 COX6B1 RPL14 HSPA1A BAALC AREG EHF CRYL1 AKR1C3 CASP7 CCNG1
LCP1 LYRM4 IFIT1 FGF1 CXCL2 KYNU WIPI1 BTF3P11 CHAC1 H2AC6 A1CF SLA COX5B TMED9 HMOX1 BAG3 DUSP2 SOX9 ALOX5AP GOLT1B FKBP11 GCH1 BTN3A3 UBE2L6 ADH1C
COL9A3 BPHL ACTB GLRX ACE2 MYO1C TCL1A DRC9 S100A8 OSBPL9 KDELR3 HLA-DRB1 BIN1 MYB CLNS1A ADM ITGB4 SPRR2B KLK7 PLBD1 GPR137B HOXB2 TOM1L1 RHOC
